Gene set: Insulin-0.56 mg/kg in Saline-Rat-Liver-1d
Species: Rattus norvegicus
Database: Enrichr library DrugMatrix
Set type: genes differentially expressed in rat or human cells and tissues after a compound
Resource: https://ntp.niehs.nih.gov/drugmatrix/

Up-regulated or higher (317):
Sltm, Grpel1, Arhgef3, Ndufv2, Ube2j2, Tmem256, Fez2, Pxmp4, Mmd2, Plk2, Psma6, Tubb4b, Cxcl12, Mrps25, Lage3, Acaa2, Esd, Tcp1, Klf6, Abcc2, Fbxo9, Il33, RGD1563521, Usp40, Baat,
Cops9, Cyp51, Cept1, Foxa2, Pfdn5, Dram2, Ctsf, Pop5, Ces1e, Txn1, Eef1b2, Egfr, Arpc1a, Crot, Pnrc1, Acat1, Mmp2, Psmb9, Tmed9, Ammecr1l, Psmd4, Fth1, Hspe1, Apoo, Cp,
Tubb5, Serpina10, Pyroxd2, Fads2, Pdia5, Clec4f, Nfe2l2, Mrps33, Mvd, Pemt, Cstb, Gsta3, Acsm2, Rpl23, Sod1, Fndc3a, Stt3b, Usp3, Ahcy, Serp1, Vdac2, Cyp3a23-3a1, Psmb3, Khdc4, Ifngr1,
Osgin1, LOC120101643, Pth2r, Ywhah, Acsl1, Atp5mc1, Ssx2ip, Lyl1, Snx33, Ctsh, Cops6, Cd276, Mrpl41, Wbp2, Cops4, Plrg1, Slc39a8, Marchf6, Ctla2a, Itih3, Ces1c, Sult2a1, Atosa, Hadh, Dnaja2,
Emc3, Cd74, Tmem176a, Rnf128, Trap1, Dpys, Alad, Dpp4, Fabp1, Mrps23, Hmgn1, Cpq, St3gal6, Glyatl2, Klkb1, Psmb7, Cpt1a, Tmem135, Decr1, Gadd45a, Cd14, Shfl, Ube2l6, Cbs, Adh1c,
Mrpl32, Med21, Kmt2b, Psme4, Pdk1, Oas1k, Clcn1, Apoa5, Timm10, Mpc1, Cyp2e1, Cyp2c6, Snw1, UGT1A6, Ibsp, Cth, Zfp644, Slco2b1, Nipsnap3a, Ndufa5, Erlin1, Plpp3, Acadl, Idi1, Src,
Col2a1, Rbbp7, Acadm, Akr1c14, Slc16a1, Apoa2, Serpina3c, Ldhal1, Tfam, CES5, F10, Apoe, Alcam, Helz2, Kansl2, Msmo1, Cmbl, Trir, Rbp1, Kcna2, Selenof, Glod5, Zfp36l1, Srsf5, Mogs,
Id3, Sub1, Tmem11, Rps17, Icam1, Cope, Acsl4, Puf60, Nit1, Psma5, Itih4, Nubp1, Rnase4, Gucy1b2, Irf1, Psme1, Glrx3, Hspb3, Btf3, RGD1565157, Acox1, Srd5a1, Acp6, Hibadh, Txnip,
Smad5, Cd99l2, Tmem14c, Ehhadh, Psmd2, Apcs, Mrpl28, Eif5, Vegfa, Hadhb, Hspa8, Cd1d1, Plekhb1, G6pc1, Rps3a, Cyp3a18, LOC100125365, Htra1, Grn, Plcg1, Tbce, Cdc50a, Clu, RGD1564906, Hnrnpf,
Fabp7, Zfp598, Pdia3, Mgat3, Gne, Rnls, Prlr, Ubqln1, Srd5a2, C4bpa, Kmo, H1f0, Hikeshi, Psmb10, Pgrmc2, Mlst8, Minpp1, Hal, Zfx, Ccdc80, Net1, Hrg, Slc22a7, Ccl22, Agxt2,
Ephx2, Hp, Lamp2, Nrep, Babam2, Selenow, Carhsp1, Cyp4f6, Adprs, Plpp2, Fads1, Rdh7, Psma2, C13h1orf115, Acox2, Uba2, Tbca, Slc40a1, Pmvk, Atp5f1a, Sparc, Ugdh, Cavin3, Bola1, Rps7-ps20,
Upb1, Snrnp25, Slc25a30, Rps6, Pitpnb, Sccpdh, Cpt2, St3gal3, Sparcl1, Slc34a2, Bcas2, Lamtor2, Selenop, Hmgcs1, Ubl3, Psma4, LOC120102456, Aifm1, C9, HSD3B, Rab11a, Dlc1, Dars1, Manba, Peli1,
Zfand6, Kcnt1, Nae1, Akr1d1, Araf, Mrps35, Cand1, Cox7b, Xpo7, Eif5b-ps1, Socs2, Tyrobp, SULT1C1, Hif1a, Sts, Vps29, Lrp1

Down-regulated or lower (283):
Aadac, Aadat, Abcb11, Abcc6, Abhd14b, Acad8, Acly, Acp2, Acy1, Agt, Alb, Aldh3a2, Aldh6a1, Amfr, Ang, Ankrd46, Aox1, Apoa1, Apoc1, Arg1, Arl8b, As3mt, Tat, Atp5mc2, Atp5mc3,
Atp5po, Atp6ap2, Avpr1a, Azgp1, Bach1, Bcap31, Bckdhb, Bri3, C1qbp, C3, Ca3, Ccl6, Ccs, Cd302, Cdh1, Cdo1, Chtopl1, Cideb, Cisd1, Cldn3, Clta, Cmc1, Coa5, Col18a1, Comt,
Copz1, Cox5a, Cpb2, Cpped1, Cyb5a, Cycs, Cyp1a2, Cyp2a2, Cyp2c11, Cyp2c22, Cyp7a1, Dazap1, Ddc, Degs1, Depp1, Dgat2, Dhrs3, Dio1, Dnajc3, Uox, Dstn, Dus1l, Ebpl, Ece1, Echs1,
Eci3, Eef1g, Eif2s1, Eif2s2, Ephx1, Etfb, Ethe1, Fah, Fasn, Fbp1, Fetub, Fgb, Fmo1, Fmo3, Fmo5, Ftcd, Gabarap, Gamt, Gbe1, Gc, Gchfr, Gck, Ghdc, Gjb1, Gk,
Gldc, Gls2, Gnmt, Grhpr, Gspt1, Gsta2, Gstm1, Haao, Hao2, Herpud1, Hmga2, Hnrnpk, Hpn, Hsbp1, Hsd17b10, Hsd17b2, Hspa5, Il6r, Immt, Inhbe, Isca2, Ivns1abp, Jpt2, Khk, Klf15,
Pnp, Ldha, Lipc, Maob, Map2k5, Mat1a, Mcee, Mdh2, Mfsd2a, Mgst1, Mif, Mrfap1, Mrpl11, Mrpl15, Mrpl16, Mrpl17, Mrps24, Mrps5, Msrb1, Mst1, Mtarc1, Mtch2, Naxd, Ndufaf8, Ndufb11,
Ndufb7, Ndufb8, Ndufs2, Ndufs7, Nedd4, Nipsnap1, Nit2, Nlgn2, Nop10, Npc2, Nr1h3, Nsdhl, Nudt4, Orm1, Os9, Osbpl9, Otc, P4hb, Pabir1, Pacc1, Pah, Papss2, Pawr, Pbld1, Pck1,
Pdia4, Pecr, Perp, Pfkfb1, Pgam1, Pgrmc1, Pkdcc, Plbd2, Polg2, Popdc2, Ppcs, Ppif, Ppp4r3a, Prdx1, Prdx2, Prdx4, Prelid1, Proc, Prodh1, Prodh2, Prph, Psmg1, Pts, Pttg1ip, Pxmp2,
Rack1, Rad23b, Rarres2, Rbis, Rdh16, Retsat, Rfx7, RGD1561181, Rida, Rmnd5a, Rpl10, Rpl10a, Rpl29, Rpl32, Rpl39, Rpl6, Rps11, Rps15, Rps19, Sar1b, Scp2, Sdhb, Sdhd, Sds, Sec22b,
Serpina3m, Serpina3n, Serpind1, Serping1, Sert1, Slc10a1, Slc22a18, Slc25a3, Slc27a2, Slc2a2, Slc37a4, Slc38a2, Slc38a3, Smim14, Smpd1, Spcs3, Spp2, Stac3, Stap2, Stard10, Stmp1, Sult1a1, Sult1e1, Sumo3, Tacr1,
Taldo1, Tcea3, Tent2, Tfrc, Timm23, Timm8a1, Tm9sf2, Tmbim6, Tmed10, Tmed2, Tmed7, Tmem134, Tmem205, Tmem223, Tmem254, Tmem50a, Tnfsf12, Tns1, Tob2, Tprg1l, Tpt1, Tsc22d1, Tsku, Tst, Ufsp2,
Ugt2b15, Uqcrh, Urah, Vdac3, Vkorc1, Vmp1, Vtn, Zfp354a
